Experiment: MYB OE HUMAN GSE2815 CREEDSID GENE 1740 DOWN
Species: Homo sapiens
Database: ChEA3 benchmark signatures
Content: genes that go down after a single transcription factor is knocked out, knocked down or overexpressed (GEO study)

Genes (126):
AARS1, AGR2, AHSA1, AKR1C1, ARMCX6, ATF4, ATXN7L3B, BAMBI, BANF1, BEX3, CALM2, CCT2, CCT3, CCT4, CDC42SE1, CDK4, CFL1, CLIC1, COX7A2, CRIP2, CTSL, DAZAP2, DKK1, EEF1A1, EIF1,
ERH, FOLR1, GAPDH, GATA3, GHITM, H3-3B, HNRNPA2B1, HSP90AB1, HSPA5, HSPA9, IMPDH2, KRT18, MANF, MCTS1, MORF4L2, MRPL49, NACA, NCOA3, NDUFC2, NMD3, NME1, NONO, PFN1, PFN2, POLR2J,
PPIA, PPP2R1A, PSMA1, PSMA4, PSMA5, PSMC5, PSMD14, PSMD6, RAB25, RAD51C, RND3, RPL10, RPL11, RPL12, RPL13A, RPL18, RPL18AP3, RPL21, RPL23, RPL23A, RPL28, RPL30, RPL31, RPL32, RPL34,
RPL37, RPL37A, RPL38, RPL39, RPL41, RPL7A, RPL8, RPLP0, RPS11, RPS12, RPS13, RPS14, RPS15A, RPS17, RPS18, RPS19, RPS2, RPS23, RPS24, RPS27, RPS29, RPS3A, RPS4X, RPSA, S100A14,
SELENOW, SEMA3C, SERPINH1, SF3B5, SFXN1, SLC25A6, SNRPD2, SNRPF, SNRPG, SYNGR2, TIMP1, TMEM43, TMSB4X, TNFRSF12A, TOMM6, TPT1, TRIAP1, TRIM16, TRMT112, TRMT5, TUBB, UBB, UBC, UBE2S, VDAC2,
WDR83OS
